Organism: Homo sapiens
Source: PTMsigDB
Category: sites that change under a treatment, curated by PhosphoSitePlus

Proteins with sites that go up (1):
- MAPK14 (mitogen-activated protein kinase 14): T180 up; Y182 up; PMID 16434970, 16774943

Proteins with sites that go down (5):
- ESR1 (estrogen receptor 1): S118 down; PMID 14977836, 12093745
- BAD (BCL2 associated agonist of cell death): S75 down; PMID 14678993, 16452220, 20179209
- MAPK1 (mitogen-activated protein kinase 1): T185 down; Y187 down; PMID 17283137, 16452220, 12356731, 12388769, 18519681, 11826406 and 11 more
- RXRA (retinoid X receptor alpha): S260 down; PMID 10377179, 11826406
- MAPK3 (mitogen-activated protein kinase 3): T202 down; Y204 down; PMID 17283137, 16452220, 12356731, 18519681, 17341659, 12242299 and 8 more

Proteins with sites that go both ways (1):
- STAT3 (signal transducer and activator of transcription 3): S727 down; Y705 up; PMID 18519681, 10521505, 21398617, 12821943

Signature: PD98059
